Gene list: egr1_20019881_retina_lof_mouse_gpl1261_gds3607
Species: Mus musculus (genes given as human orthologs)
Database: Harmonizome dataset GEO Signatures of Differentially Expressed Genes for Transcription Factor Perturbations
Study: GDS3607
Link: http://www.ncbi.nlm.nih.gov/geo/query/acc.cgi?acc=GDS3607
Set type: transcription factor perturbation
Association: gene-transcription factor associations by differential expression of gene following perturbation of transcription factor
Measurement: gene expression by microarray

Increased expression (170):
SIKE1, STARD4, ESD, CBLN2, MLLT3, JAK1, ARHGAP24, FAM149A, PDK1, NOL4, ASB7, ATPAF1, WARS2, GRK2, DMD, EGR1, KLHL13, EIF3E, BRD8, FHOD3, ZFYVE9, ZNF334, RCAN2, HERC4, ADAMTS4,
TMCO6, AP3M1, OSBPL1A, CFAP97, KCNQ1OT1, MXRA7, NIPA2, TYW3, MED13L, CCZ1, IWS1, SMC1A, DNAJC8, COMMD9, INTS12, VTA1, DDB1, GUCA1B, GRHPR, EPB41L4A, ODC1, CEPT1, NUFIP2, RAMP2, GULP1,
KIDINS220, ZNF613, ABCA13, RPL5, C1QBP, EIF3C, PPP1R8, ZBTB22, WWP1, SKIC8, ANKRD33B, WDR54, EIF2S2, AKR1A1, BRIX1, ASRGL1, RPL26, NRN1, NCAM1, ZNF277, SNHG8, SRP72, MPHOSPH8, SNX14, ATG13,
SPDYA, DHPS, SEC62, ZSCAN21, TSEN2, CNGA1, GDPD1, WDR89, PDE6D, ZC2HC1C, NRF1, ATP6AP1, EOMES, SHISA5, PDLIM5, COPS4, AKR1E2, XPNPEP1, RPL4, MAPRE1, PEX2, KXD1, SORBS1, H1-2, CA5B,
SYS1, MRPL16, MEAK7, ACAD11, SAP30BP, BLVRA, SVIL, URI1, SNUPN, IDH2, OCRL, HAT1, MID2, SMARCE1, PHKA1, FSCN2, SEC63, ANKRD17, EPB41L2, FAABTP, PSME3IP1, SNN, PRKD3, AFF2, FECH,
HINT3, NDRG3, CXCL12, TRUB2, MEF2A, TTI2, CYB561A3, PTPRB, TSR2, BCOR, ZNF519, COA8, SRR, IKZF2, CTBP1, ZBTB25, ARHGAP26, PWP1, CSRP1, MEIS2, NCOA7, CCN4, OPTN, EXOC3, SLC18A2,
TRPM3, PLEKHA2, RRAGC, SLC9A9, HAUS2, NOL7, CMTR1, MRPL22, DMAP1, RPS7, FBXL4, NUMB, EPAS1, RNF138, CACUL1, ARL15, RIMS1, IFT43, RPL22, CYB5R3

Decreased expression (211):
SYT4, SCN7A, MARCHF8, NAB2, CRTC3, NREP, DLL1, ANKRD10, CAMK4, FGF3, OLFM1, CELF3, MAU2, PANK1, BRINP2, MIB1, CD52, SEPTIN6, NR2E1, ART3, LCOR, NNT, REEP2, CREBZF, UFSP1,
NECTIN2, PPM1D, CCL28, PCNT, CAMK2B, SRSF12, FOXH1, ACSL3, EPM2AIP1, PIM3, ZCCHC18, ELL2, NAB1, PCDHB12, PEDS1, LMTK1, HTR7, USP45, MAPK8IP2, OPN1SW, ANKS1B, ATP6V0B, CEP170, KALRN, NDUFC1,
TGFA, SLC9A2, FAM43A, LCE1D, CNTN4, DNAJA1, GAS1, PCDHB7, FLCN, HMOX1, SMARCB1, GOLPH3, MTUS1, NR2F1, CHCHD7, YTHDC1, IFNA1, CCDC91, PHF21B, S100A14, FNDC4, ZMYND11, PLAGL1, KDELR2, FAM174A,
TFRC, GGACT, RBM24, H1-0, ADRB2, FOXJ1, PTPRD, TBC1D1, SUN3, PARP6, BTF3, BTBD10, KIAA2013, CP, KRT25, DRD1, AHCTF1, DMTN, GSKIP, SERINC1, INPP5F, TMED7, TMTC1, RAN, CAMK1,
GPM6A, DNAJC5B, HORMAD2, CGNL1, MARCHF7, POFUT4, OTOP1, SF3B1, RPSA, TIMM50, HSPA8, ATP6V0C, TRIM66, EIF1, BTG1, ARID3A, ARL8A, PDE1C, SLC6A11, GAD1, TSPYL1, NPTX1, TOMM20, SLC35A2, ASPNAT,
NEURL1, KHDC4, GNAO1, HSPA1B, SPRED2, EIF4G1, DOCK10, GNL3L, CDV3, TOPORS, RNF103, DUS3L, MYH8, TMEM191C, CMTM3, MORF4L2, TSGA10, CPT1A, ESRRB, CCDC180, LTO1, HACD3, NUDT16, DDX52, UPF3A,
HEBP2, HMGXB4, TNIK, GINM1, PSRC1, RNF170, STOML2, ZCRB1, TBC1D5, MRPL58, RNF14, MYO16, ALG13, RMDN1, NSMCE4A, SFXN2, MTERF2, CBR4, VPS37C, KLHDC3, SSBP2, ZNF471, DPH5, TENM2, FAM161A,
ZMYND8, ENDOG, MTF1, ARMC10, RRP1B, BTBD8, INSYN2A, KCNC4, SH3GL2, TAF9, ADD1, SSH1, STX18, BUD31, STAG1, KIF13A, HOPX, NEDD4L, ZFAND2A, USP47, THAP12, RXYLT1, SMU1, THAP4, PTPRR,
ZDHHC6, FIG4, POLR1HASP, SESN1, GABRB3, MMGT1, LOC102288414, SLC25A10, MRPS31, NXNL2, UQCRFS1
